Set: RNASEH2A
Species: Homo sapiens
Database: Harmonizome dataset CM4AI KOLF21J CRISPRi Gene Perturbation Atlas
Description: ribonuclease H2, subunit A. The protein encoded by this gene is a component of the heterotrimeric type II ribonuclease H enzyme (RNAseH2). RNAseH2 is the major source of ribonuclease H activity in mammalian cells and endonucleolytically cleaves ribonucleotides. It is predicted to remove Okazaki fragment RNA primers during lagging strand DNA synthesis and to excise single ribonucleotides from DNA-DNA duplexes. Mutations in this gene cause Aicardi-Goutieres Syndrome (AGS), a an autosomal recessive neurological disorder characterized by progressive microcephaly and psychomotor retardation, intracranial calcifications, elevated levels of interferon-alpha and white blood cells in the cerebrospinal fluid.[provided by RefSeq, Aug 2009] (NCBI Entrez Gene Database, 10535)
Set type: gene perturbation
Association: gene-gene perturbation associations by differential expression of gene A following perturbation of gene B
Measurement: gene expression by RNA-seq

Increased expression (220):
CLUL1 CXCR6 PLB1 TMPRSS6 LRG1 NPSR1 DGCR6 KLK14 HTR3E COMP SLC46A2 SLC25A41 CREG2 IP6K3 SULT6B1 LCNL1 ZNF593OS TREML2 CLCN2 DSG1 PGAM4 TSGA13 NDST4 MYRF USP29
XPNPEP2 SIX2 RPS15A LAPTM5 COL20A1 NPAP1 GRP CHRNG MS4A4E CCNB3 TAS2R10 S100A3 KIF2B DPPA3 KHDC3L HEATR9 NOTUM TAS2R8 SSTR5 ADH1C MANSC4 OLIG1 GDNF MUC5B GJB5
IL5RA RRAD LGALS2 GJA4 NTRK2 MGAM HTRA4 C20orf202 SLC2A7 TRIM31 LOC124900192 PROZ LY6K UNC93A RAG1 CPHXL TEX13C JAML PLAAT4 TCIM PNMA8B PHF24 OTOS LEKR1 PARVG
LSP1 C1QTNF1 GZMM GDF10 NR1I3 CBLN2 GAPDHS SCRG1 MYOC EXOC3L4 KL PRDM7 MOV10L1 BEST3 OR10AG1 TACR2 CDKN2A FOXI2 LOC124906010 TPPP ITGAL TCP11X2 TDRD10 NOX1 S100Z
OR9A4 EDN2 MR1 CSF2RB BCL2L15 KCNK4 NACA2 APOF APOB GABRD HSPB9 CSPG4 TSPAN32 HUS1B COX6A2 CCDC27 MZB1 LGALS9C GBX1 PCDH20 NKX6-2 ALDH3A1 CD28 PENK PRH2
PLA2G12B ABCB1 UTS2R EGR3 DCDC2B VWA7 LYL1 LMOD2 ALOX15B TPH1 CLEC2A PSD2 DEFB123 CHRM1 ROM1 GALNT5 AMER2 SPAG8 RTN4RL1 NPAS4 XCR1 CARD6 PRR29 SHISA3 SDSL
COX5B KIAA1586 RBAK RPS27A SH3YL1 ARHGAP25 FOXP1 ZSCAN10 CCDC126 C1orf122 ABCG2 NDUFA12 RPL36 TPBG IER3 DYNLT2B THSD1 RPL35A TNMD TRMT6 SLC75A1 RPLP1 CMTR1 PERP SHQ1
MCM2 MAD2L1BP ARHGEF1 YIPF2 UTP25 SLC22A6 RPL38 ABTB1 PSMD13 KIAA0040 ZNF682 MGARP RHOJ ABO TMEM191C JAKMIP1 CFAP53 MTOR SOCS1 SMARCA1 UQCR11 TMA7 PLA2R1 RPS8 LCMT2
GFM1 TRAF6 TRIM56 RIOK1 SRR POU6F2 PRPF6 ECSIT RPL28 ZC2HC1C RPL13A NDUFA5 TIMM17B LRRC17 GPX4 EXOSC6 DEK ESR2 DDIAS DDRGK1

Decreased expression (87):
MAPK15, AZIN2, MASP1, ARL11, ST8SIA1, ADGRD1, C3, DDX47, TMEM187, ZCCHC18, BCL11A, BLZF1, HIPK4, F10, ANKRD62, SUN3, PSORS1C2, NWD2, LECT2, MST1R, ZNF804B, CNDP1, RASGRF1, CRIP1, ASAH2,
TNR, RGS22, SCNN1D, MYEOV, SLC5A8, MFAP5, CPZ, GGN, ACSL6, GOLGA6C, SERPINB8, XG, PLEKHA6, GNMT, SGCZ, SHROOM3, JPH2, IFNAR1, KIFC3, PHF7, PGAM2, USP54, HTR1A, MAT1A, PAMR1,
COPS5, ZMYM2, LYPD1, TMEM117, TMEM263, TTLL5, ENPP2, KDM2B, DDHD1, CDH20, EPM2AIP1, N4BP3, VAMP2, SDR42E2, ELAVL1, CBARP, CSNK1A1, TBCE, LSAMP, NME7, NAA15, MOSPD2, EIF4EBP1, REP15, LRIG2,
TYW3, TSTD2, CAMK2N1, BCORL1, MMP16, SRCAP, PDXK, COPA, DDIT4, LIN28A, ZFHX4, RGL3
